Organism: Homo sapiens
Source: Harmonizome dataset DeepCoverMOA Drug Mechanisms of Action
Set type: drug perturbation
Association: gene-small molecule associations by differential expression of gene following small molecule perturbation
Measurement: protein expression by mass spectrometry

High expression (100):
- VPS37B (VPS37B subunit of ESCRT-I)
- PAQR7 (progestin and adipoQ receptor family member 7)
- TMEM131L (transmembrane 131 like)
- SCAND1 (SCAN domain containing 1)
- OTUD5 (OTU deubiquitinase 5)
- ATF3 (activating transcription factor 3)
- FAM133B (family with sequence similarity 133 member B)
- PUS3 (pseudouridine synthase 3)
- ZNF503 (zinc finger protein 503)
- TRAK2 (trafficking kinesin protein 2)
- SHB (SH2 domain containing adaptor protein B)
- LAMA5 (laminin subunit alpha 5)
- CEP112 (centrosomal protein 112)
- TPM4 (tropomyosin 4)
- SPATA2L (spermatogenesis associated 2 like)
- ZNF169 (zinc finger protein 169)
- BTG3 (BTG anti-proliferation factor 3)
- DNAH6 (dynein axonemal heavy chain 6)
- SEMA4C (semaphorin 4C)
- GATC (glutamyl-tRNA amidotransferase subunit C)
- CDK2AP1 (cyclin dependent kinase 2 associated protein 1)
- TUFT1 (tuftelin 1)
- EBAG9 (estrogen receptor binding site associated antigen 9)
- SERAC1 (serine active site containing 1)
- STX1A (syntaxin 1A)
- GPSM2 (G protein signaling modulator 2)
- CALU (calumenin)
- SHROOM1 (shroom family member 1)
- ANTKMT (adenine nucleotide translocase lysine methyltransferase)
- FXN (frataxin)
- TROAP (trophinin associated protein)
- CCDC71 (coiled-coil domain containing 71)
- NUDT18 (nudix hydrolase 18)
- KLHL21 (kelch like family member 21)
- IFT52 (intraflagellar transport 52)
- UBE2E2 (ubiquitin conjugating enzyme E2 E2)
- ZNF440 (zinc finger protein 440)
- CUX1 (cut like homeobox 1)
- LAGE3 (L antigen family member 3)
- PICK1 (protein interacting with PRKCA 1)
- MPV17 (mitochondrial inner membrane protein MPV17)
- TNFAIP1 (TNF alpha induced protein 1)
- SLC7A11 (solute carrier family 7 member 11)
- ZBTB2 (zinc finger and BTB domain containing 2)
- MTFR1L (mitochondrial fission regulator 1 like)
- SRR (serine racemase)
- MACIR (macrophage immunometabolism regulator)
- CALD1 (caldesmon 1)
- RETREG3 (reticulophagy regulator family member 3)
- UPP1 (uridine phosphorylase 1)
- SERINC1 (serine incorporator 1)
- ARL6IP6 (ARF like GTPase 6 interacting protein 6)
- MT2A (metallothionein 2A)
- FCHSD2 (FCH and double SH3 domains 2)
- SELENOF (selenoprotein F)
- NECTIN2 (nectin cell adhesion molecule 2)
- POP5 (POP5 ribonuclease P/MRP subunit)
- DNASE1L1 (deoxyribonuclease 1 like 1)
- CLOCK (clock circadian regulator)
- MINDY2 (MINDY lysine 48 deubiquitinase 2)
- PCBD2 (pterin-4 alpha-carbinolamine dehydratase 2)
- AMD1 (adenosylmethionine decarboxylase 1)
- OGFOD2 (2-oxoglutarate and iron dependent oxygenase domain containing 2)
- ALAS1 (5'-aminolevulinate synthase 1)
- RBCK1 (RANBP2-type and C3HC4-type zinc finger containing 1)
- MSH5 (mutS homolog 5)
- ALKBH5 (alkB homolog 5, RNA demethylase)
- PALB2 (partner and localizer of BRCA2)
- NENF (neudesin neurotrophic factor)
- CEP152 (centrosomal protein 152)
- TPM1 (tropomyosin 1)
- CDC42EP3 (CDC42 effector protein 3)
- CDK11A (cyclin dependent kinase 11A)
- H1-0 (H1.0 linker histone)
- CLDND1 (claudin domain containing 1)
- DNM1L (dynamin 1L)
- RAB3IP (RAB3A interacting protein)
- SPATA33 (spermatogenesis associated 33)
- PPP2CA (protein phosphatase 2 catalytic subunit alpha)
- GPT2 (glutamic--pyruvic transaminase 2)
- TPM3 (tropomyosin 3)
- SMCR8 (SMCR8-C9orf72 complex subunit)
- BAHD1 (bromo adjacent homology domain containing 1)
- GPC4 (glypican 4)
- PRELID3B (PRELI domain containing 3B)
- MIX23 (mitochondrial matrix import factor 23)
- SELENOI (selenoprotein I)
- COA6 (cytochrome c oxidase assembly factor 6)
- CERK (ceramide kinase)
- AMZ2 (archaelysin family metallopeptidase 2)
- GTF3C6 (general transcription factor IIIC subunit 6)
- PES1 (pescadillo ribosomal biogenesis factor 1)
- CYP51A1 (cytochrome P450 family 51 subfamily A member 1)
- GEMIN8 (gem nuclear organelle associated protein 8)
- CALCOCO2 (calcium binding and coiled-coil domain 2)
- FKBP7 (FKBP prolyl isomerase 7)
- FUBP1 (far upstream element binding protein 1)
- CMC1 (C-X9-C motif containing 1)
- CLCN2 (chloride voltage-gated channel 2)
- DNAH9 (dynein axonemal heavy chain 9)

Low expression (100):
- TTLL4 (tubulin tyrosine ligase like 4)
- VAV1 (vav guanine nucleotide exchange factor 1)
- MTUS2 (microtubule associated scaffold protein 2)
- AZGP1 (alpha-2-glycoprotein 1, zinc-binding)
- USP6NL (USP6 N-terminal like)
- MYT1 (myelin transcription factor 1)
- NEK4 (NIMA related kinase 4)
- ZKSCAN1 (zinc finger with KRAB and SCAN domains 1)
- ADPRH (ADP-ribosylarginine hydrolase)
- MRPL35 (mitochondrial ribosomal protein L35)
- IP6K2 (inositol hexakisphosphate kinase 2)
- RNF5 (ring finger protein 5)
- PIP (prolactin induced protein)
- SIN3B (SIN3 transcription regulator family member B)
- TINAGL1 (tubulointerstitial nephritis antigen like 1)
- HLA-F (major histocompatibility complex, class I, F)
- DEPDC5 (DEP domain containing 5, GATOR1 subcomplex subunit)
- DKK1 (dickkopf Wnt signaling pathway inhibitor 1)
- CCDC158 (coiled-coil domain containing 158)
- ZSCAN21 (zinc finger and SCAN domain containing 21)
- BLTP2 (bridge-like lipid transfer protein family member 2)
- ANKLE1 (ankyrin repeat and LEM domain containing 1)
- MTFR2 (mitochondrial fission regulator 2)
- AP1S2 (adaptor related protein complex 1 subunit sigma 2)
- EVI5 (ecotropic viral integration site 5)
- SEMG2 (semenogelin 2)
- B3GNT3 (UDP-GlcNAc:betaGal beta-1,3-N-acetylglucosaminyltransferase 3)
- GINS2 (GINS complex subunit 2)
- ANKRD16 (ankyrin repeat domain 16)
- SIMC1 (SUMO interacting motifs containing 1)
- PDE4DIP (phosphodiesterase 4D interacting protein)
- KIF1B (kinesin family member 1B)
- CLDN3 (claudin 3)
- MTG1 (mitochondrial ribosome associated GTPase 1)
- RUNX2 (RUNX family transcription factor 2)
- CLIC6 (CLIC family member 6)
- PPP1R2B (PPP1R2 family member B)
- ZFYVE27 (zinc finger FYVE-type containing 27)
- HGH1 (HGH1 cochaperone)
- RUSC1 (RUN and SH3 domain containing 1)
- SOCS2 (suppressor of cytokine signaling 2)
- LGALSL (galectin like)
- MBNL2 (muscleblind like splicing regulator 2)
- RPLP1 (ribosomal protein lateral stalk subunit P1)
- MDM2 (MDM2 proto-oncogene)
- BRD7 (bromodomain containing 7)
- MARCHF7 (membrane associated ring-CH-type finger 7)
- FAM234B (family with sequence similarity 234 member B)
- TRNP1 (TMF1 regulated nuclear protein 1)
- USP46 (ubiquitin specific peptidase 46)
- MXRA7 (matrix remodeling associated 7)
- DUS4L (dihydrouridine synthase 4 like)
- TRIM44 (TRIM family member 44)
- TUBB4A (tubulin beta 4A class IVa)
- KDELR3 (KDEL endoplasmic reticulum protein retention receptor 3)
- RAP1GAP2 (RAP1 GTPase activating protein 2)
- CCNE2 (cyclin E2)
- FBF1 (Fas binding factor 1)
- TXN2 (thioredoxin 2)
- WDR59 (WD repeat domain 59)
- MOSPD1 (motile sperm domain containing 1)
- LRP5 (LDL receptor related protein 5)
- SEPTIN3 (septin 3)
- PSMB9 (proteasome 20S subunit beta 9)
- DOT1L (DOT1 like histone lysine methyltransferase)
- TNXB (tenascin XB)
- ZC3H6 (zinc finger CCCH-type containing 6)
- VPS52 (VPS52 subunit of GARP complex)
- TSTD2 (thiosulfate sulfurtransferase like domain containing 2)
- PLEKHA4 (pleckstrin homology domain containing A4)
- DDAH2 (DDAH family member 2, ADMA-independent)
- HAUS2 (HAUS augmin like complex subunit 2)
- SAYSD1 (SAYSVFN motif domain containing 1)
- SLC30A7 (solute carrier family 30 member 7)
- MBTD1 (mbt domain containing 1)
- BID (BH3 interacting domain death agonist)
- MANEA (mannosidase endo-alpha)
- SLC27A3 (solute carrier family 27 member 3)
- ABCC5 (ATP binding cassette subfamily C member 5)
- LTBP4 (latent transforming growth factor beta binding protein 4)
- NFIA (nuclear factor I A)
- RAPGEF2 (Rap guanine nucleotide exchange factor 2)
- PLCD1 (phospholipase C delta 1)
- MND1 (meiotic nuclear divisions 1)
- PRDM15 (PR/SET domain 15)
- ZBED1 (zinc finger BED-type containing 1)
- LYPLA2 (lysophospholipase 2)
- BTN2A1 (butyrophilin subfamily 2 member A1)
- CEP350 (centrosomal protein 350)
- ARHGAP8 (Rho GTPase activating protein 8)
- TMCO4 (transmembrane and coiled-coil domains 4)
- SLC17A5 (solute carrier family 17 member 5)
- ENO1 (enolase 1)
- GALNS (galactosamine (N-acetyl)-6-sulfatase)
- ALDH1A1 (aldehyde dehydrogenase 1 family member A1)
- ZNF414 (zinc finger protein 414)
- ALG14 (ALG14 UDP-N-acetylglucosaminyltransferase subunit)
- RBFA (ribosome binding factor A)
- FURIN (furin, paired basic amino acid cleaving enzyme)
- ATXN7L3B (ataxin 7 like 3B)

Set: HFI-142
Link: https://pubchem.ncbi.nlm.nih.gov/compound/655457
